# CLDN1 KD human GSE32254 sample 3035

Organism: Homo sapiens
Source: Enrichr library Gene Perturbations from GEO
Set type: genes differentially expressed after knockdown, knockout, mutation or overexpression of the named gene
Resource: http://www.ncbi.nlm.nih.gov/geo/

Up-regulated or higher (251):
ABHD6, ABITRAM, ABL2, ABLIM3, ADM, AGPAT5, ALKBH8, ALOXE3, ANKRD1, ANKRD13A, ANKRD20A2P, ANKRD45, ANTXR2, ARHGDIB, ARHGEF2, ARL13B, ARSJ, ASNS, ATAD1, ATF1, ATP1A3, B3GNT5, BCL2L2, BDNF, BMERB1,
BMPER, CA13, CACNG7, CALB2, CAPN2, CCBE1, CCDC62, CCL2, CCL20, CCN2, CD274, CDKL3, CFAP263, CFAP300, CHCHD7, CLTB, CLTRN, CNKSR2, CNRIP1, CORO1A, CORO2B, CSF2RA, CTNNAL1, CXADR, CXCL1,
CXCL2, CXCL3, CXCL8, CYFIP2, CYP3A5, DAGLB, DDIT3, DGKE, DLX1, DNAJC18, DOCK11, DPF1, DUSP14, DUSP5, DUSP6, ELMOD1, ELOVL2, ELOVL4, EMP1, ENKUR, ENO4, EPCIP-AS1, ETS1, ETV4, F13A1,
F2RL1, F2RL2, FBXW10, FBXW10B, FJX1, FLJ45950, FOS, FOSL1, FSD1, FST, FYN, GABPB1, GALNT5, GDPD1, GFRA1, GJC1, GK, GPAT3, GPRC5A, GREM1, GRK3, HBEGF, HDIP1, HHIP, HK2,
HMOX1, HOXB9, HSPA13, IFRD1, IGF2BP2, IL12A, IL24, IL7R, INPP1, ITGA6, JAM3, KCNK2, KIF5C, KIF9, LAT2, LDLR, LETM2, LGALSL, LRRC49, LRRC8C, LYSMD2, MALL, MAP1LC3B, MAP1LC3B2, MAP2K3,
MDH1B, MFSD2A, MGARP, MGC70870, MIR519B, MMP1, MOB4, MPC1, MSANTD3, NAP1L2, NAP1L5, NAV3, NCR3LG1, NIBAN1, NOG, NPR3, NR0B1, NUDT11, NUDT21, ODAD4, OTULINL, P2RX5, PACC1, PHGDH, PLA2G10,
PLAAT3, PLAU, PLAUR, PLCB4, PLCL2, PLEKHM1, POC5, PPP1R15A, PRDM1, PRKAR2B, PSG1, PTCH1, PTX3, RAB35, RAB39B, RAET1E, RAF1, RAP2A, RASSF5, RCC1, REP15, RGL1, RGS2, RILPL2, RNF125,
RNF149, RNF182, RNU1-28P, RNU1-3, RNU4-1, RNU4ATAC, RNU5B-1, RPIA, RPL27A, RPS6KA6, SAMD5, SATB2, SAXO2, SCARNA9L, SCG5, SDC4, SDR16C5, SEMA3E, SERPINB7, SINHCAF, SLC10A5, SLC10A7, SLC16A7, SLC25A22, SLC25A33,
SLC4A8, SLC8A1, SLCO4A1, SLFN5, SMARCD1, SMPDL3A, SNORD13, SNORD13P3, SPATA18, SPIRE1, SPRED2, SPRY2, SPRY4, SPX, SREK1IP1, STC1, STC2, STK40, STPG1, SUCNR1, SVIP, SYF2, SYNE1, SYT11, TGIF2,
THY1, TMCO1, TMEM154, TMEM156, TMEM41A, TMOD2, TNFRSF10A, TOX, TRIML2, TRMT10A, TRPA1, TRPC6, TSPAN12, UGCG, ULBP3, USP16, UTP23, VSTM1, WNT7B, ZC3H8, ZFP82, ZNF287, ZNF473, ZNF614, ZNF711,
ZNF850

Down-regulated or lower (348):
ABCA1, ACO1, ADA, ADAM19, ADAMTS9, ADCK1, ADCY10P1, ADCY3, AGMO, AKAP5, AKT3, AKTIP, ALDH2, ALDH3B1, ANKRD46, ANKRD52, ANXA10, APAF1, APOL1, ARHGAP31, ARHGAP42, ATL3, ATOSA, ATXN10, ATXN3,
B4GALT1, B4GALT6, BAAT, BAMBI, BCAS3, BDKRB1, BDKRB2, BICC1, C18orf32, C1QTNF1, C1R, C1S, C3, CACNA2D1, CARNMT1, CASP2, CASTOR1, CBFB, CBLB, CCDC68, CCNE2, CD24, CD38, CDA, CDC7,
CDH1, CDK19, CDKL5, CFB, CFH, CLDN1, CLIP1, CLMN, CNTN1, COL5A1, COX18, CP, CPE, CPEB4, CPLX2, CPS1, CRADD, CRIPAK, CRISPLD2, CYP1B1, CYP24A1, CYTH1, DAPK1, DCAF4, DCP2,
DDAH1, DENND1B, DENND2B, DENND6A, DESI2, DHTKD1, DISP1, DNAJC9, DPY19L3, DPY19L4, DSN1, DUSP19, DUSP3, EDIL3, EEF1AKMT1, EFCAB14, EFEMP1, EFNA1, ELMOD2, EPAS1, ERLIN1, ERV3-1, ETNK1, ETS2, EXPH5,
FAAP24, FAM120C, FAM217B, FANCL, FANK1, FARP2, FBXL2, FBXO25, FBXO32, FBXO7, FGA, FGB, FGG, FGL1, FHIP2A, FLJ44715, FN1, FNBP1L, FRK, FSTL4, FZD5, GABRE, GALNT12, GASK1B, GBP2,
GLP2R, GLS, GNB5, GNPTAB, GOPC, GPRIN3, GRAMD1B, GSDME, GTF2IRD2B, H2BC12, H2BC21, HACD4, HAUS4, HGD, HGSNAT, HOXA2, HPGD, HPS3, HS3ST3B1, HSBP1, HSD3B7, HSPA12A, HSPA2, HTRA1, IDH2,
IFI35, IFIT1, IFNE, IGF1R, IGSF3, IL6ST, IMPA2, INSL4, ITGAV, ITGB3, ITGB6, JADE3, KATNAL1, KBTBD3, KCTD3, KIAA0825, KITLG, KLHDC2, KLHL15, KLHL2, KLHL24, KMO, LAMA3, LBP, LGSN,
LITAF, LMTK2, LOC100130927, LOC100287896, LOC728323, LPCAT3, LRMDA, LRRC58, LXN, LYPLA1, MAFIP, MAN1A1, MAN2A1, MAOA, MARVELD2, MFSD11, MIA2, MIR1181, MIR198, MIR224, MIR31HG, MMP7, MORF4L1, MPZL1, MR1,
MRPL37, MTUS1, NAPEPLD, NBEA, NEMP2, NIPAL2, NIPSNAP3A, NKAIN3, NPY4R, NRP2, NSF, NT5DC2, NTRK3, OPHN1, P4HA3, PARP2, PCBD2, PCED1B, PDE3A, PDE6D, PDE7A, PDE7B, PDHX, PDK2, PEG10,
PEMT, PGM2L1, PHLPP2, PIK3R1, PIK3R3, PLA1A, PLCH1, PLD1, PLEKHA1, PLSCR4, PMEPA1, POMK, PPP2R1B, PPP2R3A, PRICKLE2, PRSS23, PRUNE1, PTCD2, PTGES, PTPRE, RAB27A, RAB27B, RAB5A, RAB5C, RABEP1,
RASA2, RASSF6, RBM12, RHOBTB1, RMND5A, RNASEL, RND1, RNF141, RNF5, RNF5P1, RRAD, RSPO3, SAMD9, SANBR, SCML2, SDE2, SERINC2, SERINC5, SERPINA3, SERPINB9, SFT2D2, SGPL1, SH3D19, SIK1, SIRT1,
SKP2, SLC22A4, SLC26A2, SLC2A14, SLC2A3, SLC35B4, SLC35H1, SLC39A11, SLC40A1, SLC4A4, SLC6A6, SLCO1B1, SLCO1B7, SLIT3, SLX1A, SLX4IP, SMAD2, SMAD5, SMIM14, SMS, SNORD109A, SNX4, SPAST, SPDL1, SPOPL,
SRD5A3, SSU72, STOX1, STX17, SULT1C2, SYNE2, TBC1D22A, TBCK, TCAF1, TCIM, TCTN3, TGFBI, TGOLN2, THSD7A, TLCD1, TMEM106B, TMEM117, TMEM181, TMEM245, TMEM263, TMEM33, TMEM37, TMX3, TNS3, TP53INP1,
TPI1, TRIM31, TSPAN1, TSPAN7, TYW5, UBE4A, UCP2, UGT2B7, UHMK1, USP37, USP46, VAV3, VCAM1, VDAC1, VIPAS39, WWC3, XIAP, XPO6, YPEL5, ZC3H6, ZC3HAV1L, ZDHHC9, ZFYVE16

Study: GSE32254
